Organism: Homo sapiens
Source: Harmonizome dataset CMAP Signatures of Differentially Expressed Genes for Small Molecules
Set type: small molecule perturbation
Association: gene-small molecule associations by differential expression of gene following small molecule perturbation
Measurement: gene expression by microarray

Increased expression (100):
ZNF286A HOXD11 NR6A1 CEP41 DOC2A ZNF518A ECE1 RAB40C PHC3 SPTLC2 IL1B BMP8B ARSD EDN1 VPS37A EMC3 ITGB5 FBXO4 PTGDS HNRNPM NUDT7 PTCRA BARX2 CPN2 PAX9
ELAVL3 NR4A2 ICAM2 AKR1C4 CHRNB1 DYRK1A DDX28 VDR TRMT44 CPQ SSTR5 EPS15L1 TAGLN3 PCDH17 PDE4C ATG10 FRMD1 BAZ2A LINC00652 BMX RAB6B TREM2 OVGP1 EIF4EBP2 MUC5AC
TXNRD2 ZNF695 PCNX2 DGCR8 PRKG2 MYOF FGF6 SALL1 KCNN1 HSF4 CRYBG2 OAS2 IRF4 PCDHA9 C2 PPFIBP2 STAT4 CES3 N4BP2L1 FUT2 LATS1 GPER1 SLC11A1 SH3GL3 B9D1
SENP7 PCDHGA8 CACNA1I TP53I11 FABP6 SPON1 FHL1 PKNOX1 PKD1 CDH8 ADAMTS5 SERHL2 IL22 NEFL ARHGEF28 SCLY C1QTNF1 ERCC2 TBX6 IGLJ3 SLC4A4 SPINK2 APOBEC3C CHRNA3 AK1

Decreased expression (98):
- SCUBE2 (signal peptide, CUB domain and EGF like domain containing 2)
- DBR1 (debranching RNA lariats 1)
- NPM3 (nucleophosmin/nucleoplasmin 3)
- RND1 (Rho family GTPase 1)
- ABI3BP (ABI family member 3 binding protein)
- CARD8 (caspase recruitment domain family member 8)
- PALM (paralemmin)
- MUL1 (mitochondrial E3 ubiquitin protein ligase 1)
- XYLT1 (xylosyltransferase 1)
- CLCN6 (Cl-/H+ antiporter 6)
- ELOA2 (elongin A2)
- FSCN3 (fascin actin-bundling protein 3)
- EMID1 (EMI domain containing 1)
- LMTK2 (lemur tail kinase 2)
- SLC25A21 (solute carrier family 25 member 21)
- MUC3A (mucin 3A, cell surface associated)
- SLPI (secretory leukocyte peptidase inhibitor)
- SLC35C1 (solute carrier family 35 member C1)
- ATP6V1B1 (ATPase H+ transporting V1 subunit B1)
- VIPR1 (vasoactive intestinal peptide receptor 1)
- ZNF639 (zinc finger protein 639)
- KDM8 (lysine demethylase 8 (putative))
- H4C4 (H4 clustered histone 4)
- FAM186A (family with sequence similarity 186 member A)
- FSCN1 (fascin actin-bundling protein 1)
- ADTRP (androgen dependent TFPI regulating protein)
- PARD6A (par-6 family cell polarity regulator alpha)
- HOXC5 (homeobox C5)
- TPCN1 (two pore segment channel 1)
- CD82 (CD82 molecule)
- TNFSF18 (TNF superfamily member 18)
- CATSPERZ (catsper channel auxiliary subunit zeta)
- RAB40AL (RAB40A like)
- SAV1 (salvador family WW domain containing protein 1)
- TMEM209 (transmembrane protein 209)
- PLEKHG6 (pleckstrin homology and RhoGEF domain containing G6)
- LARP6 (La ribonucleoprotein 6, translational regulator)
- HOXC11 (homeobox C11)
- B9D2 (B9 domain containing 2)
- KIAA0319L (KIAA0319 like)
- RPL10L (ribosomal protein L10 like)
- CACNA2D2 (calcium voltage-gated channel auxiliary subunit alpha2delta 2)
- MICALL2 (MICAL like 2)
- ADAP2 (ArfGAP with dual PH domains 2)
- TSGA10 (testis specific 10)
- PLXNB3 (plexin B3)
- RHBG (Rh family B glycoprotein)
- CGA (glycoprotein hormones, alpha polypeptide)
- EDAR (ectodysplasin A receptor)
- TLR5 (toll like receptor 5)
- HERC6 (HECT and RLD domain containing E3 ubiquitin protein ligase family member 6)
- POLM (DNA polymerase mu)
- GLDC (glycine decarboxylase)
- C1QB (complement C1q B chain)
- PMCHL1 (pro-melanin concentrating hormone like 1 (pseudogene))
- ZNF136 (zinc finger protein 136)
- UCHL1 (ubiquitin C-terminal hydrolase L1)
- MON1B (MON1 vesicular trafficking associated B)
- PPT2 (palmitoyl-protein thioesterase 2)
- SUN2 (Sad1 and UNC84 domain containing 2)
- CBX8 (chromobox 8)
- NACA2 (nascent polypeptide associated complex subunit alpha 2)
- MAPK8IP1 (mitogen-activated protein kinase 8 interacting protein 1)
- DNAI4 (dynein axonemal intermediate chain 4)
- DVL1 (dishevelled segment polarity protein 1)
- CDK20 (cyclin dependent kinase 20)
- RAB3IL1 (RAB3A interacting protein like 1)
- TUBA3C (tubulin alpha 3c)
- LAIR2 (leukocyte associated immunoglobulin like receptor 2)
- GNL1 (G protein nucleolar 1)
- PRAMEF11 (PRAME family member 11)
- SPRY1 (sprouty RTK signaling antagonist 1)
- COPZ2 (coat protein complex I subunit zeta 2)
- PDE8B (phosphodiesterase 8B)
- OR7E156P (olfactory receptor family 7 subfamily E member 156 pseudogene)
- RAB3A (RAB3A, member RAS oncogene family)
- TUT1 (terminal uridylyl transferase 1, U6 snRNA-specific)
- ITGA3 (integrin subunit alpha 3)
- PGM1 (phosphoglucomutase 1)
- KRT24 (keratin 24)
- C1orf54 (chromosome 1 open reading frame 54)
- PTDSS2 (phosphatidylserine synthase 2)
- DEAF1 (DEAF1 transcription factor)
- SPACA9 (sperm acrosome associated 9)
- SAYSD1 (SAYSVFN motif domain containing 1)
- CPEB3 (cytoplasmic polyadenylation element binding protein 3)
- TRPC5 (transient receptor potential cation channel subfamily C member 5)
- PREX2 (phosphatidylinositol-3,4,5-trisphosphate dependent Rac exchange factor 2)
- GPR21 (G protein-coupled receptor 21)
- DBF4B (DBF4B-CDC7 kinase regulatory subunit)
- NHERF2 (NHERF family PDZ scaffold protein 2)
- C10orf95 (chromosome 10 open reading frame 95)
- ATAT1 (alpha tubulin acetyltransferase 1)
- KCTD7 (potassium channel tetramerization domain containing 7)
- NRGN (neurogranin)
- SYNE3 (spectrin repeat containing nuclear envelope family member 3)
- PLEKHS1 (pleckstrin homology domain containing S1)
- KANSL1L (KAT8 regulatory NSL complex subunit 1 like)

Gene set: nizatidine-3385
